# ZBTB8A

Organism: Homo sapiens
Source: CM4AI KOLF21J CRISPRi Gene Perturbation Atlas, Harmonizome

Up-regulated genes (253):
AATF, ABCB1, ABCD1, ACKR4, ACSBG2, ADAMTS15, ADAMTS2, ADGRD1, ADH1A, ADORA1, AGTR1, AKR7A3, ALDH1A2, AMDHD1, ANXA13, APOBEC3A, AQP3, AQP8, ARHGAP40, ARHGEF15, ASB14, ATOH7, ATP10B, ATXN7, AUP1,
AWAT1, BPNT1, BTK, BTNL2, BZW2, C17orf107, C17orf114, C4orf50, CADPS2, CALHM4, CALU, CAND1, CAPN12, CAPN5, CARMIL3, CBY3, CC2D2A, CCDC13, CCDC87, CCL5, CD28, CD300A, CD37, CD96, CEP295NL,
CFAP100, CFAP45, CFAP52, CFAP90, CHRNA10, CIB4, CLEC19A, CNN3, COPS7B, CPLX4, CRB3, CTBS, DCLK3, DIO1, DRC1, DSC1, EID3, ERCC2, ERGIC1, EXTL1, FAF2, FAM153A, FAM240A, FAM3D, FASN,
FCGBP, FCRLB, FLII, FOSB, FPGT, FRMD1, FUT9, GCSAM, GFRAL, GJD3, GLIS1, GLRB, GOLGA8M, GOLGA8O, GP1BA, GPR26, GPR33, GRIA2, GRIP1, GSDMD, GSTM2, H2BC1, H2BC13, HES2, HLA-DMB,
HMGCLL1, HTR6, ICAM2, IHO1, IL10RA, IL1R2, IL2RB, IQCJ, ISM2, IWS1, IZUMO1, JAKMIP1, KASH5, KCNH2, KCNJ4, KCNMB2, KCNS1, KLHL41, LAMB4, LANCL3, LGI1, LIPC, LRPAP1, LRRC58, LRRK2,
LRRTM2, MAG, MARCHF8, MARS1, MEIS1, MISP3, MLH1, MMP24OS, MMP28, MREG, MRO, MSMP, MTTP, MUCL3, MYL10, MZB1, NABP2, NDUFA8, NFATC4, NHLH1, NIBAN3, NIPSNAP3B, NOD2, NPHS2, NR1I3,
NR2F2, NRROS, NTMT2, NUTM2A, NWD2, NXPH4, OAZ3, OR10A2, OR2B3, OR52N2, OSTN, OTOA, OVOL1, P2RX2, P2RX3, PCDH19, PDILT, PLPP7, PLXNA2, PNLDC1, PNPLA4, POMT2, POPDC2, POU3F4, PPP1R9B,
PROX1, PTPN20, R3HDML, RASD2, RASSF9, RBM39, RIDA, RNASE4, RNF222, RSPH1, S100B, SCGB3A1, SCIN, SCNN1B, SCRG1, SCTR, SEC11A, SEMA7A, SERPINB8, SGMS2, SHC2, SHCBP1L, SIGLEC15, SIX3, SKOR1,
SLC22A16, SLC35D3, SLC39A4, SLC4A9, SLITRK1, SMAP2, SMCO1, SMIM23, SMIM36, SMYD3, SNPH, SP5, SPNS3, ST8SIA4, STOML3, SYT15, TACR1, TAS1R3, TAS2R50, TBC1D28, TDRD1, TERF1, TERT, TEX55, TIMM21,
TLCD2, TMA7B, TMEM179, TMEM184A, TMEM229B, TMEM88, TMPRSS11D, TNFRSF6B, TRIM44, TRPM8, TSKS, TSPAN19, TTC24, TTC5, TUBA4B, UBA7, UBE2U, USP46, VCX, VSTM1, ZAR1L, ZBTB44, ZEB2, ZNF101, ZNF12,
ZNF420, ZNF582, ZNF804A
